Gene set: Cytarabine (hydrochloride)_PANC-1
Species: Homo sapiens
Database: Harmonizome dataset Tahoe Therapeutics Tahoe 100M Perturbation Atlas
Description: Cytarabine (hydrochloride) perturbation in PANC-1 cell line (Tahoe Therapeutics)
Set type: drug perturbation
Association: gene-drug perturbation associations by differential expression of gene following drug perturbation
Measurement: gene expression by RNA-seq

Increased expression (100):
- FBL (fibrillarin rRNA 2'-O-methyltransferase)
- SUPT5H (SPT5 homolog, DSIF elongation factor subunit)
- ACTG1 (actin gamma 1)
- AHNAK (AHNAK nucleoprotein)
- ATP13A3 (ATPase 13A3)
- SPAG9 (sperm associated antigen 9)
- OGA (O-GlcNAcase)
- HSP90AB1 (heat shock protein 90 alpha family class B member 1)
- PCBP2 (poly(rC) binding protein 2)
- EEF1A1 (eukaryotic translation elongation factor 1 alpha 1)
- ADAM17 (ADAM metallopeptidase domain 17)
- HELLS (helicase, lymphoid specific)
- ENO1 (enolase 1)
- FMNL2 (formin like 2)
- EIF4B (eukaryotic translation initiation factor 4B)
- PUM2 (pumilio RNA binding family member 2)
- YWHAQ (tyrosine 3-monooxygenase/tryptophan 5-monooxygenase activation protein theta)
- NUP153 (nucleoporin 153)
- USP3 (ubiquitin specific peptidase 3)
- PRKDC (protein kinase, DNA-activated, catalytic subunit)
- PTPRJ (protein tyrosine phosphatase receptor type J)
- NPM1 (nucleophosmin 1)
- MYBL1 (MYB proto-oncogene like 1)
- RRM2 (ribonucleotide reductase regulatory subunit M2)
- AFDN (afadin, adherens junction formation factor)
- NAP1L4 (nucleosome assembly protein 1 like 4)
- NUP58 (nucleoporin 58)
- SUCO (SUN domain containing ossification factor)
- TPM3 (tropomyosin 3)
- PICALM (phosphatidylinositol binding clathrin assembly protein)
- ABTB2 (ankyrin repeat and BTB domain containing 2)
- ELOVL5 (ELOVL fatty acid elongase 5)
- WDR45B (WD repeat domain 45B)
- CCNL1 (cyclin L1)
- DGKD (diacylglycerol kinase delta)
- MYL6 (myosin light chain 6)
- UBA2 (ubiquitin like modifier activating enzyme 2)
- TFG (trafficking from ER to golgi regulator)
- BIRC6 (baculoviral IAP repeat containing 6)
- PAF1 (PAF1 component of Paf1/RNA polymerase II complex)
- BTAF1 (B-TFIID TATA-box binding protein associated factor 1)
- DTL (denticleless E3 ubiquitin protein ligase adapter)
- PABPC1 (poly(A) binding protein cytoplasmic 1)
- RPL4 (ribosomal protein L4)
- HNRNPA1 (heterogeneous nuclear ribonucleoprotein A1)
- MARCHF6 (membrane associated ring-CH-type finger 6)
- HSPD1 (heat shock protein family D (Hsp60) member 1)
- IPO7 (importin 7)
- TRIO (trio Rho guanine nucleotide exchange factor)
- QKI (QKI, KH domain containing RNA binding)
- LRRC49 (leucine rich repeat containing 49)
- OLA1 (Obg like ATPase 1)
- KRT8 (keratin 8)
- DENND5A (DENN domain containing 5A)
- FANCI (FA complementation group I)
- ATAD2 (ATPase family AAA domain containing 2)
- PSMC4 (proteasome 26S subunit, ATPase 4)
- RLF (RLF zinc finger)
- WDR43 (WD repeat domain 43)
- SMURF1 (SMAD specific E3 ubiquitin protein ligase 1)
- PLAU (plasminogen activator, urokinase)
- DHX15 (DEAH-box helicase 15)
- KPNB1 (karyopherin subunit beta 1)
- UBE2O (ubiquitin conjugating enzyme E2 O)
- YAP1 (Yes1 associated transcriptional regulator)
- COPA (coat protein complex I subunit alpha)
- SDC4 (syndecan 4)
- SYNCRIP (synaptotagmin binding cytoplasmic RNA interacting protein)
- ARRDC3 (arrestin domain containing 3)
- RBPJ (recombination signal binding protein for immunoglobulin kappa J region)
- EIF3A (eukaryotic translation initiation factor 3 subunit A)
- POLR2A (RNA polymerase II subunit A)
- DENND4A (DENN domain containing 4A)
- FAR1 (fatty acyl-CoA reductase 1)
- APP (amyloid beta precursor protein)
- PHIP (PHIP subunit of CUL4-Ring ligase complex)
- ITGAV (integrin subunit alpha V)
- GOLGA4 (golgin A4)
- PSME4 (proteasome activator subunit 4)
- PTTG1IP (PTTG1 interacting protein)
- POTEF (POTE ankyrin domain family member F)
- P4HB (prolyl 4-hydroxylase subunit beta)
- MYH9 (myosin heavy chain 9)
- CPNE8 (copine 8)
- EIF4G2 (eukaryotic translation initiation factor 4 gamma 2)
- NAV2 (neuron navigator 2)
- MATR3 (matrin 3)
- TMEM41B (transmembrane protein 41B)
- MED13L (mediator complex subunit 13L)
- RRM1 (ribonucleotide reductase catalytic subunit M1)
- TBK1 (TANK binding kinase 1)
- YBX1 (Y-box binding protein 1)
- SNX13 (sorting nexin 13)
- UVRAG (UV radiation resistance associated)
- KDM6A (lysine demethylase 6A)
- BZW1 (basic leucine zipper and W2 domains 1)
- EIF4A2 (eukaryotic translation initiation factor 4A2)
- ZCCHC7 (zinc finger CCHC-type containing 7)
- PAWR (pro-apoptotic WT1 regulator)
- CCDC14 (coiled-coil domain containing 14)

Decreased expression (100):
AKAP12, ERRFI1, VIM, GAPDH, VCL, PITPNC1, CENPF, ITGA2, TBC1D8, CD44, TOP2A, TMSB10, AP2B1, MT2A, SAMD4B, MKI67, ZNF780B, SLC35F3, ZFP36, PTMA, RPS16, SLC38A2, ASPH, MCL1, EGR1,
RPS2, UACA, CSNK1A1, KTN1, ANGPTL4, EGFR, HSP90B1, RNF220, THSD4, AFAP1, FTL, ZBTB20, EIF4G3, SLC16A3, RPS24, MAML3, ASPM, IMMP2L, MTHFD1L, HNRNPA2B1, USP34, CENPE, ACTN4, ATM, ATRX,
RPLP2, ARL6IP1, ATXN1, AGAP1, MAP1B, KCNQ5, PRG2, INTS6, FBXO17, SDK1, UBASH3B, MYO9A, TM4SF1, BRD2, RPL28, NT5E, GPRC5A, ASAP1, OSMR, MBD5, SCD, GOLGB1, NUP98, TAS2R14, MYADM,
TPX2, PLEKHG2, FHL2, ZSWIM6, SRRM2, VPS13B, H1-0, TPM1, PHLDA1, ANO6, EXT1, BPTF, FBXL17, MYO1E, RPL37A, GLCCI1, ATG7, SMYD3, WSB1, ANKRD12, DOCK1, PRELID2, PDIA3, CTSD, MACF1
